# CPC001 HA1E 6H-geldanamycin-10.0

Organism: Homo sapiens
Source: Enrichr library LINCS L1000 Chem Pert
Set type: genes differentially expressed after treatment with a drug or compound
Resource: https://clue.io/

Up-regulated or higher (99):
- ACTN2 (actinin alpha 2)
- ADCYAP1 (adenylate cyclase activating polypeptide 1)
- AFF1 (ALF transcription elongation factor 1)
- AGPAT5 (1-acylglycerol-3-phosphate O-acyltransferase 5)
- AKAP8L (A-kinase anchoring protein 8 like)
- ARID4B (AT-rich interaction domain 4B)
- ASRGL1 (asparaginase and isoaspartyl peptidase 1)
- AURKA (aurora kinase A)
- BSPRY (B-box and SPRY domain containing)
- C2CD5 (C2 calcium dependent domain containing 5)
- C5 (complement C5)
- CAPN1 (calpain 1)
- CASKIN2 (CASK interacting protein 2)
- CASP8 (caspase 8)
- CBLL1 (Cbl proto-oncogene like 1)
- CCL25 (C-C motif chemokine ligand 25)
- CDC14A (cell division cycle 14A)
- CDHR1 (cadherin related family member 1)
- CFH (complement factor H)
- CHD5 (chromodomain helicase DNA binding protein 5)
- CHST5 (carbohydrate sulfotransferase 5)
- CNTN1 (contactin 1)
- COMMD4 (COMM domain containing 4)
- CRTAP (cartilage associated protein)
- CYP2W1 (cytochrome P450 family 2 subfamily W member 1)
- CYTH1 (cytohesin 1)
- DDR2 (discoidin domain receptor tyrosine kinase 2)
- DICER1 (dicer 1, ribonuclease III)
- DVL1 (dishevelled segment polarity protein 1)
- EHD2 (EH domain containing 2)
- EPN2 (epsin 2)
- FRS3 (fibroblast growth factor receptor substrate 3)
- GADD45A (growth arrest and DNA damage inducible alpha)
- HNRNPH2 (heterogeneous nuclear ribonucleoprotein H2)
- HSP90B1 (heat shock protein 90 beta family member 1)
- HSPH1 (heat shock protein family H (Hsp110) member 1)
- IFNGR1 (interferon gamma receptor 1)
- IGHM (immunoglobulin heavy constant mu)
- INVS (inversin)
- ITCH (itchy E3 ubiquitin protein ligase)
- ITGA10 (integrin subunit alpha 10)
- JUN (Jun proto-oncogene, AP-1 transcription factor subunit)
- MAIP1 (matrix AAA peptidase interacting protein 1)
- MELK (maternal embryonic leucine zipper kinase)
- MNAT1 (MNAT1 component of CDK activating kinase)
- NPEPL1 (aminopeptidase like 1)
- NR0B1 (nuclear receptor subfamily 0 group B member 1)
- NR0B2 (nuclear receptor subfamily 0 group B member 2)
- NREP (neuronal regeneration related protein)
- OR10J1 (olfactory receptor family 10 subfamily J member 1)
- PHGDH (phosphoglycerate dehydrogenase)
- PKLR (pyruvate kinase L/R)
- PLSCR2 (phospholipid scramblase 2)
- PLXDC1 (plexin domain containing 1)
- PLXNA1 (plexin A1)
- PODXL (podocalyxin like)
- POLD4 (DNA polymerase delta 4, accessory subunit)
- PPP1R14B (protein phosphatase 1 regulatory inhibitor subunit 14B)
- PRB1 (proline rich protein BstNI subfamily 1)
- PRX (periaxin)
- PTK2B (protein tyrosine kinase 2 beta)
- PTMA (prothymosin alpha)
- REEP4 (receptor accessory protein 4)
- RETREG2 (reticulophagy regulator family member 2)
- RFPL2 (ret finger protein like 2)
- RFX1 (regulatory factor X1)
- RIMS2 (regulating synaptic membrane exocytosis 2)
- RITA1 (RBPJ interacting and tubulin associated 1)
- RNASEH2A (ribonuclease H2 subunit A)
- RPA1 (replication protein A1)
- RPA2 (replication protein A2)
- RPL18 (ribosomal protein L18)
- RREB1 (ras responsive element binding protein 1)
- SASH3 (SAM and SH3 domain containing 3)
- SERPINB13 (serpin family B member 13)
- SIKE1 (suppressor of IKBKE 1)
- SLC22A1 (solute carrier family 22 member 1)
- SLC30A10 (solute carrier family 30 member 10)
- SLC38A6 (solute carrier family 38 member 6)
- SLC38A7 (solute carrier family 38 member 7)
- SOX11 (SRY-box transcription factor 11)
- SPINK2 (serine peptidase inhibitor Kazal type 2)
- SPPL2B (signal peptide peptidase like 2B)
- SQLE (squalene epoxidase)
- SRC (SRC proto-oncogene, non-receptor tyrosine kinase)
- SRPK3 (SRSF protein kinase 3)
- SSTR3 (somatostatin receptor 3)
- TADA3 (transcriptional adaptor 3)
- TBC1D1 (TBC1 domain family member 1)
- TJAP1 (tight junction associated protein 1)
- VEGFA (vascular endothelial growth factor A)
- ZNF586 (zinc finger protein 586)
- ZNF783 (zinc finger protein 783)
- ZNF787 (zinc finger protein 787)
- ZNF79 (zinc finger protein 79)
- ZNHIT2 (zinc finger HIT-type containing 2)
- ZNHIT3 (zinc finger HIT-type containing 3)
- ZNHIT6 (zinc finger HIT-type containing 6)
- ZWINT (ZW10 interacting kinetochore protein)

Down-regulated or lower (61):
NOSIP CLN8 APC2 FGA PRCP C11orf71 ATXN2L PSMD9 ART3 ESS2 MAPKAPK2 SPAG7 HNRNPM TP53BP1 RNH1 RAB3GAP2 CENPS NRG1 BZW1 CREBL2 LINC01565 UTP25 ADSL DDX3X TMEM230
BTC ARID5B CDC27 HLA-DMA ARMC9 FAIM SMC4 CALU DRAM1 GPRASP3 CERS4 COPZ2 XBP1 RECK NALF2 ADCY2 BCLAF1 CDKN2D AKR1C1 HOMER2 AMDHD2 DDX27 GRN SYK APMAP
BABAM2 CLDN7 HKDC1 CARMIL1 PTPRC NUS1P3 CIB2 CDC25B ADAMTS7 SH3BP5 FMO2
